# CPC019 HEPG2 6H-BRD-K57309821-10.0

Organism: Homo sapiens
Source: Enrichr library LINCS L1000 Chem Pert
Set type: genes differentially expressed after treatment with a drug or compound
Resource: https://clue.io/

Up-regulated or higher (53):
ADAM12, AHCYL2, ALDOB, AOAH, AP1S2, AQP9, ASPH, ATP9A, BABAM2, BCKDK, BCL10, BCR, BRCA2, BRD3OS, CASP6, CCKBR, COCH, COL4A3, CYP39A1, DDX18, DHX38, DNAJB5, ENPP4, FZR1, GJD2,
GPAA1, GUCY1B2, GUF1, HBB, IMPDH1, IPO9, KCNF1, KIF18B, KLK8, LGR4, MAGOHB, MVP, NALF2, NFKBIB, NPM1, PAGR1, PIGH, PLA2G2E, PRR16, PRX, RB1, TGM2, TOX, TRPM3, VEGFA,
YME1L1, ZNF132, ZWILCH

Down-regulated or lower (49):
DHRS9, ENPP1, COMMD4, HCCS, APMAP, ESR1, CNKSR1, NMT1, COPZ2, ASIC2, ALDH9A1, PPIL2, CEP97, INTS9, ALDOA, OGFRL1, CLSTN1, ITGB2, HLA-DRA, PUM2, SLC4A5, DHDDS, H2BC21, HS6ST1, PLEKHH3,
HTRA1, EIF4B, ITGA8, CIB2, ABI2, GINS3, ABCA5, CASKIN2, CD47, EPS8L1, PUS7L, GRM5, AAK1, C6orf62, CDC14B, BEX4, ALMS1, CLEC1B, TNFRSF25, DNTTIP2, CLN3, APOBR, ATP2B2, FEZ2
